Organism: Homo sapiens
Source: Enrichr library LINCS L1000 Chem Pert
Set type: genes differentially expressed after treatment with a drug or compound
Resource: https://clue.io/

Up-regulated or higher (36):
ARHGAP33, ICOS, STK10, CIB2, ANGEL2, CEP72, TNFRSF4, EN1, CYP2R1, CASP6, DNAJC9, ADGRF5, CREB1, ASS1, IL21R, SOX4, IER3IP1, DOCK6, ARHGAP35, CD84, PRB1, CASKIN2, CDH2, ZNF132, SBSPON,
REX1BD, BNC2, PLP2, NOP14-AS1, AKR1C1, OLFML2B, CNOT8, HCG4B, PPIG, ATP6V0E1, AKT3

Down-regulated or lower (82):
ABCB6, ABCC6, ACBD3, ADRA1A, AFF1, AGL, AHCYL2, ALMS1, ALOX5AP, ALX3, APMAP, ATG12, BAD, BAG3, BBS4, CADM4, CCR9, CD33, CD4, CDC14B, CEP68, CHN2, CLIP1, COPS7B, COPS8,
COPZ2, COX7A2, CPD, CROCCP3, CUL9, CXCR5, CYP2E1, DTNA, EFCAB11, ENPP1, EPAS1, EPHA3, FAM131B, FLJ42627, GAP43, GNL3L, HAVCR1, HLA-DRA, HNRNPL, HTR5A, IGFBP6, IMPDH1, ITGA8, ITPR1, KAT7,
KCNA4, KCNQ2, KHDRBS3, LDLRAP1, LINC00574, LMO4, MIA2, MLEC, MX2, MYL9, NALF2, NPM1, NPRL3, NR4A3, OGT, PHKA1, PIK3R3, PLCL2, PRAF2, PRPF18, PRY, PSME2, PTPRC, RERGL, SEC63,
SLC25A46, SOS2, TEAD3, TIMM8A, TMEM230, YRDC, ZNF440

Gene set: CPC006 SKMEL1 6H-4-demethoxydaunorubicin hydrochloride (65)-0.08
